# HOOK2

Organism: Homo sapiens
Source: Harmonizome dataset CM4AI KOLF21J CRISPRi Gene Perturbation Atlas
Set type: gene perturbation
Association: gene-gene perturbation associations by differential expression of gene A following perturbation of gene B
Measurement: gene expression by RNA-seq

hook microtubule-tethering protein 2. Hook proteins are cytosolic coiled-coil proteins that contain conserved N-terminal domains, which attach to microtubules, and more divergent C-terminal domains, which mediate binding to organelles. The Drosophila Hook protein is a component of the endocytic compartment.[supplied by OMIM, Apr 2004] (NCBI Entrez Gene Database, 29911)

Increased expression (215):
FRMD7, HEATR9, CAMP, DNASE1L2, MILR1, HORMAD2, ZNF560, LMO1, MUC5B, NPPC, ADGRE3, ROBO4, ARHGDIB, MS4A6E, HNF4A, FER1L6, CFHR4, CD274, OR52H1, SLC26A1, NUGGC, FAM221B, THRSP, CSNK2A3, TNFSF4,
OR56A5, LHX1, CCDC83, DHRS9, SOST, TMEM184A, CYP27B1, MUC22, S100A1, RAPSN, GUCY2F, C1orf146, C1QB, UMODL1, RLN1, OCSTAMP, GMNC, WFDC13, SPMAP1, ABCC12, MYEOV, WNT16, LOC107986837, TSPAN8, LY6H,
ABO, ABCA9, DUSP8, ACER1, CXCL13, CIMIP2C, OOSP4A, IHO1, TUBB8B, VXN, GGTA1, SELP, GIPC3, OSTN, SLC22A1, CNTN6, SLC22A25, WNT11, EDAR, TEX101, MAGEB3, PCDHB11, CAPN11, RAB44, OPCML,
GJD2, CLDN22, ACE2, FRK, PLEK2, ABHD15, VCX3A, VCX3B, PGA3, PLB1, CD300LG, CD22, DNAJB13, IL36R, TRIM55, TBXA2R, DRD2, NUPR1, CCL15, ALS2CL, C8orf89, GTF2A1L, CALHM3, KLF1, CYSLTR1,
CLDN34, CST7, POF1B, KLHL6, THTPA, CXCR6, S100Z, DRC1, CTAGE4, IGF2, KLK6, MUC7, KCNA2, GPRC6A, SYT5, ADRA2A, PDK4, GCNT3, LY6G6C, OR52N5, NLRP14, KLHDC1, POU4F2, RASA4, PRR35,
KCNV1, PIP, OR5B3, HIGD2B, LHX2, BCL2L15, LY6G6D, FAIM2, ART1, ESAM, TMEM52B, CDCP2, AOC3, SLCO1C1, TBC1D26, APOL1, FGF17, ACTR3C, ROM1, SFN, KMO, RAB7B, PNMA5, MS4A12, STOML3,
CMTM5, C10orf90, TMEM88, SULT1A3, KATNB1, REXO5, SDHAF4, HS6ST2, ZMYM2, KMT2C, SIAE, ATG16L1, ARHGEF4, F11, KLHDC8A, LEP, SPINT4, PCDH19, ALAS2, SLC46A2, CCDC62, MANSC4, DRC8, NHLRC2, AHCYL2,
HTR3A, GPR27, RCOR1, KLHL29, MYO1G, MRM3, P2RY8, HSPA1L, FIBIN, ZBTB32, PHF21B, MTX3, RABL6, ABCA2, OR2I1, PROK2, SHD, TMEM82, ADAM21, CCAR2, EIPR1, CYBA, DNAJC1, SYNPR, MOGAT1,
FAM221A, C19orf33, MAPK4, ERGIC1, L3MBTL3, CPSF3, PGBD5, CRTC2, TCF7, ACER3, NMU, SHISA6, FAM50A, GRID1, C3orf52

Decreased expression (117):
RTL10, HES4, OR2AG2, PAX5, SCNN1G, FAM181B, FLI1, ANXA1, LAMP5, POTEJ, ABCA10, ZNF823, GABRQ, KRTAP5-11, PCDHB9, IGFL3, PDE6A, JHY, MINAR2, SLC2A7, ACSL6, CMKLR1, SPDYE16, MYOT, SLC9A2,
S1PR5, PCDHB12, SAXO5, ATP13A4, IL11RA, RGS11, HTR1B, SLC31A2, LYL1, MUC16, MROH5, TRABD2A, SLC36A2, GBX2, CALHM2, NPM2, LRRK2, ACSS1, CD79B, ABI3BP, OAF, DNAI1, HMG20A, ROBO1, CALM1,
SEMA7A, MSH6, PM20D1, NAA15, ITGAE, HIBCH, NFU1, LYRM1, PCDHA5, DISP2, MARCHF10, POM121L2, RPL37, SLC5A5, USP35, ITGB1, AS3MT, DRD4, PLTP, ATPSCKMT, SLCO6A1, ZNF180, PLA2G7, OXR1, GHDC,
TMEM255A, ATG9B, LINC02560, ALPK2, ATP8B1, MYO18A, LCOR, IGFBP2, GATB, MACC1, KCTD21, FAM43A, MID2, WDR7, SP140, KLK8, TSPAN31, RCN2, OS9, GSDMB, USP16, CGNL1, EIF3L, PAN3, CLIC4,
TMEM178B, SLC13A3, TAF10, BCL2L14, HHIPL1, USE1, TRAF6, PCNX3, GRB14, TMSB10, MYBBP1A, PEF1, CAV2, IRAK3, SSB, CENPV, JAK1
